Organism: Homo sapiens
Source: Enrichr library LINCS L1000 Chem Pert
Set type: genes differentially expressed after treatment with a drug or compound
Resource: https://clue.io/

Up-regulated or higher (104):
- ITGA10 (integrin subunit alpha 10)
- CD81 (CD81 molecule)
- SLC38A6 (solute carrier family 38 member 6)
- TLR5 (toll like receptor 5)
- PLXNA1 (plexin A1)
- HTR5A (5-hydroxytryptamine receptor 5A)
- INTS9 (integrator complex subunit 9)
- BCAR3 (BCAR3 adaptor protein, NSP family member)
- PLS3 (plastin 3)
- TRIM13 (tripartite motif containing 13)
- RFX1 (regulatory factor X1)
- ADH5 (alcohol dehydrogenase 5 (class III), chi polypeptide)
- ATP2B1 (ATPase plasma membrane Ca2+ transporting 1)
- ORC1 (origin recognition complex subunit 1)
- XPNPEP2 (X-prolyl aminopeptidase 2)
- NALF2 (NALCN channel auxiliary factor 2)
- SLC22A1 (solute carrier family 22 member 1)
- MAGI1 (membrane associated guanylate kinase, WW and PDZ domain containing 1)
- SLC3A2 (solute carrier family 3 member 2)
- DYNLT1 (dynein light chain Tctex-type 1)
- CDK13 (cyclin dependent kinase 13)
- SPPL2B (signal peptide peptidase like 2B)
- NOX4 (NADPH oxidase 4)
- PHGDH (phosphoglycerate dehydrogenase)
- HNRNPF (heterogeneous nuclear ribonucleoprotein F)
- BNC2 (basonuclin zinc finger protein 2)
- P2RY14 (purinergic receptor P2Y14)
- TM4SF1 (transmembrane 4 L six family member 1)
- COCH (cochlin)
- ABCA6 (ATP binding cassette subfamily A member 6)
- MAPRE3 (microtubule associated protein RP/EB family member 3)
- ASMTL (acetylserotonin O-methyltransferase like)
- EPS8L2 (EPS8 signaling adaptor L2)
- MDN1 (midasin AAA ATPase 1)
- GOLGB1 (golgin B1)
- MSX1 (msh homeobox 1)
- SLC29A1 (solute carrier family 29 member 1 (Augustine blood group))
- IFNGR1 (interferon gamma receptor 1)
- PLXDC1 (plexin domain containing 1)
- SSTR3 (somatostatin receptor 3)
- P2RY2 (purinergic receptor P2Y2)
- EHMT1 (euchromatic histone lysine methyltransferase 1)
- KNOP1 (lysine rich nucleolar protein 1)
- NCR1 (natural cytotoxicity triggering receptor 1)
- CGREF1 (cell growth regulator with EF-hand domain 1)
- IDH3A (isocitrate dehydrogenase (NAD(+)) 3 catalytic subunit alpha)
- COQ8A (coenzyme Q8A)
- DCAF11 (DDB1 and CUL4 associated factor 11)
- TIMM22 (translocase of inner mitochondrial membrane 22)
- ANKRD12 (ankyrin repeat domain 12)
- QTGAL (queuosine-tRNA galactosyltransferase)
- RAB11FIP2 (RAB11 family interacting protein 2)
- LHCGR (luteinizing hormone/choriogonadotropin receptor)
- DENR (density regulated re-initiation and release factor)
- HEMK1 (HemK methyltransferase 1, mitochondrial release factors N(5)-glutamine)
- CACNB2 (calcium voltage-gated channel auxiliary subunit beta 2)
- HDC (histidine decarboxylase)
- ITIH3 (inter-alpha-trypsin inhibitor heavy chain 3)
- PLP1 (proteolipid protein 1)
- NPAS1 (neuronal PAS domain protein 1)
- CH25H (cholesterol 25-hydroxylase)
- CCDC59 (coiled-coil domain containing 59)
- CD6 (CD6 molecule)
- DOCK6 (dedicator of cytokinesis 6)
- CLN3 (CLN3 lysosomal/endosomal transmembrane protein, battenin)
- RFPL2 (ret finger protein like 2)
- KBTBD2 (kelch repeat and BTB domain containing 2)
- CACNA1I (calcium voltage-gated channel subunit alpha1 I)
- SQLE (squalene epoxidase)
- RNASEH2A (ribonuclease H2 subunit A)
- PRAMEF11 (PRAME family member 11)
- RBCK1 (RANBP2-type and C3HC4-type zinc finger containing 1)
- APOE (apolipoprotein E)
- PPARG (peroxisome proliferator activated receptor gamma)
- NPHP4 (nephrocystin 4)
- AOX1 (aldehyde oxidase 1)
- PGGT1B (protein geranylgeranyltransferase type I subunit beta)
- ACTB (actin beta)
- EP300 (EP300 lysine acetyltransferase)
- SLC30A10 (solute carrier family 30 member 10)
- CAPRIN1 (cell cycle associated protein 1)
- CLDN18 (claudin 18)
- PODXL (podocalyxin like)
- EI24 (EI24 autophagy associated transmembrane protein)
- CHRNA9 (cholinergic receptor nicotinic alpha 9 subunit)
- ATP6AP2 (ATPase H+ transporting accessory protein 2)
- GFAP (glial fibrillary acidic protein)
- KBTBD11 (kelch repeat and BTB domain containing 11)
- DPY19L2P2 (DPY19L2 pseudogene 2)
- ASPN (asporin)
- DDX31 (DEAD-box helicase 31)
- ABCA5 (ATP binding cassette subfamily A member 5)
- PLXNB1 (plexin B1)
- NPAT (nuclear protein, coactivator of histone transcription)
- CCL5 (C-C motif chemokine ligand 5)
- PIP4K2A (phosphatidylinositol-5-phosphate 4-kinase type 2 alpha)
- AMDHD2 (amidohydrolase domain containing 2)
- PPP2R5A (protein phosphatase 2 regulatory subunit B'alpha)
- RIMS2 (regulating synaptic membrane exocytosis 2)
- CAV2 (caveolin 2)
- FSD1 (fibronectin type III and SPRY domain containing 1)
- GNG13 (G protein subunit gamma 13)
- DPF2 (double PHD fingers 2)
- FBXL12 (F-box and leucine rich repeat protein 12)

Down-regulated or lower (45):
- ABHD2 (abhydrolase domain containing 2, acylglycerol lipase)
- ACTL7A (actin like 7A)
- ADCK2 (aarF domain containing kinase 2)
- ALDH9A1 (aldehyde dehydrogenase 9 family member A1)
- ALDOA (aldolase, fructose-bisphosphate A)
- ANO1 (anoctamin 1)
- ANO2 (anoctamin 2)
- APRT (adenine phosphoribosyltransferase)
- ARHGAP35 (Rho GTPase activating protein 35)
- ATP2A3 (ATPase sarcoplasmic/endoplasmic reticulum Ca2+ transporting 3)
- ATP6V1E1 (ATPase H+ transporting V1 subunit E1)
- ATXN7L1 (ataxin 7 like 1)
- BABAM2 (BRISC and BRCA1 A complex member 2)
- CALM3 (calmodulin 3)
- CD86 (CD86 molecule)
- CDC42 (cell division cycle 42)
- CDK10 (cyclin dependent kinase 10)
- CETN3 (centrin 3)
- CHERP (calcium homeostasis endoplasmic reticulum protein)
- CLEC1B (C-type lectin domain family 1 member B)
- COPB2 (coat protein complex I subunit beta 2)
- CYP1A1 (cytochrome P450 family 1 subfamily A member 1)
- CYP2A7 (cytochrome P450 family 2 subfamily A member 7)
- CYP3A43 (cytochrome P450 family 3 subfamily A member 43)
- DAXX (death domain associated protein)
- DHRS2 (dehydrogenase/reductase 2)
- DYNLL1 (dynein light chain LC8-type 1)
- ECEL1 (endothelin converting enzyme like 1)
- FKBP4 (FKBP prolyl isomerase 4)
- ID2 (inhibitor of DNA binding 2)
- IDH2 (isocitrate dehydrogenase (NADP(+)) 2)
- KAZN (kazrin, periplakin interacting protein)
- MAMLD1 (mastermind like domain containing 1)
- MSH6 (mutS homolog 6)
- PAPPA2 (pappalysin 2)
- PARM1 (prostate androgen-regulated mucin-like protein 1)
- PIK3R3 (phosphoinositide-3-kinase regulatory subunit 3)
- PLEKHJ1 (pleckstrin homology domain containing J1)
- PNKP (polynucleotide kinase 3'-phosphatase)
- PPP1R17 (protein phosphatase 1 regulatory subunit 17)
- RC3H2 (ring finger and CCCH-type domains 2)
- SRC (SRC proto-oncogene, non-receptor tyrosine kinase)
- TBC1D31 (TBC1 domain family member 31)
- TCP1 (t-complex 1)
- YWHAQ (tyrosine 3-monooxygenase/tryptophan 5-monooxygenase activation protein theta)

Gene list: CPC006 SNUC4 6H-BRD-K43620258-80.0
